# Mifepristone_COLO 205

Organism: Homo sapiens
Source: Harmonizome dataset Tahoe Therapeutics Tahoe 100M Perturbation Atlas
Set type: drug perturbation
Association: gene-drug perturbation associations by differential expression of gene following drug perturbation
Measurement: gene expression by RNA-seq

Mifepristone perturbation in COLO 205 cell line (Tahoe Therapeutics)

Increased expression (100):
- PLIN2 (perilipin 2)
- SNTB1 (syntrophin beta 1)
- MBNL2 (muscleblind like splicing regulator 2)
- RUNX1 (RUNX family transcription factor 1)
- MACC1 (MET transcriptional regulator MACC1)
- DNAJC15 (DnaJ heat shock protein family (Hsp40) member C15)
- SPTBN1 (spectrin beta, non-erythrocytic 1)
- DENND4C (DENN domain containing 4C)
- SPATA13 (spermatogenesis associated 13)
- ST14 (ST14 transmembrane serine protease matriptase)
- DSPP (dentin sialophosphoprotein)
- HSP90B1 (heat shock protein 90 beta family member 1)
- ENO1 (enolase 1)
- LRCH1 (leucine rich repeats and calponin homology domain containing 1)
- ERRFI1 (ERBB receptor feedback inhibitor 1)
- LMO7 (LIM domain 7)
- YAP1 (Yes1 associated transcriptional regulator)
- TNFRSF21 (TNF receptor superfamily member 21)
- ABCA1 (ATP binding cassette subfamily A member 1)
- RNF43 (ring finger protein 43)
- SORBS1 (sorbin and SH3 domain containing 1)
- CPEB4 (cytoplasmic polyadenylation element binding protein 4)
- FNDC3A (fibronectin type III domain containing 3A)
- STK24 (serine/threonine kinase 24)
- YWHAZ (tyrosine 3-monooxygenase/tryptophan 5-monooxygenase activation protein zeta)
- MYH9 (myosin heavy chain 9)
- PRELID2 (PRELI domain containing 2)
- B4GALT5 (beta-1,4-galactosyltransferase 5)
- ARHGAP26 (Rho GTPase activating protein 26)
- TXNIP (thioredoxin interacting protein)
- CCNL1 (cyclin L1)
- MKI67 (marker of proliferation Ki-67)
- APLP2 (amyloid beta precursor like protein 2)
- PTEN (phosphatase and tensin homolog)
- PTBP3 (polypyrimidine tract binding protein 3)
- EPHB2 (EPH receptor B2)
- ARHGAP32 (Rho GTPase activating protein 32)
- MYO1E (myosin IE)
- BCLAF1 (BCL2 associated transcription factor 1)
- CREB3L2 (cAMP responsive element binding protein 3 like 2)
- SPRED1 (sprouty related EVH1 domain containing 1)
- VMP1 (vacuole membrane protein 1)
- TC2N (tandem C2 domains, nuclear)
- ACSL3 (acyl-CoA synthetase long chain family member 3)
- SYNE2 (spectrin repeat containing nuclear envelope protein 2)
- DSCAM (DS cell adhesion molecule)
- IFNGR1 (interferon gamma receptor 1)
- CYP3A5 (cytochrome P450 family 3 subfamily A member 5)
- FRK (fyn related Src family tyrosine kinase)
- MAN1A1 (mannosidase alpha class 1A member 1)
- UBAC2 (UBA domain containing 2)
- MCTP2 (multiple C2 and transmembrane domain containing 2)
- LRBA (LPS responsive beige-like anchor protein)
- EIF4G2 (eukaryotic translation initiation factor 4 gamma 2)
- RASSF6 (Ras association domain family member 6)
- EREG (epiregulin)
- TMEM62 (transmembrane protein 62)
- ASPH (aspartate beta-hydroxylase)
- ARGLU1 (arginine and glutamate rich 1)
- GPCPD1 (glycerophosphocholine phosphodiesterase 1)
- PPARGC1A (PPARG coactivator 1 alpha)
- PCCA (propionyl-CoA carboxylase subunit alpha)
- ATXN1 (ataxin 1)
- TOP2A (DNA topoisomerase II alpha)
- NRIP1 (nuclear receptor interacting protein 1)
- USP9X (ubiquitin specific peptidase 9 X-linked)
- ACSL5 (acyl-CoA synthetase long chain family member 5)
- PPP1CB (protein phosphatase 1 catalytic subunit beta)
- ABHD2 (abhydrolase domain containing 2, acylglycerol lipase)
- EHF (ETS homologous factor)
- AHNAK (AHNAK nucleoprotein)
- TCF7L2 (transcription factor 7 like 2)
- CEMIP2 (cell migration inducing hyaluronidase 2)
- CENPF (centromere protein F)
- GBE1 (1,4-alpha-glucan branching enzyme 1)
- SLK (STE20 like kinase)
- TUFT1 (tuftelin 1)
- NKD1 (NKD inhibitor of Wnt signaling pathway 1)
- NCOA3 (nuclear receptor coactivator 3)
- PHC3 (polyhomeotic homolog 3)
- DST (dystonin)
- OCLN (occludin)
- FHIP1A (FHF complex subunit HOOK interacting protein 1A)
- EGLN3 (egl-9 family hypoxia inducible factor 3)
- MAP3K1 (mitogen-activated protein kinase kinase kinase 1)
- CD46 (CD46 molecule)
- RBM26 (RNA binding motif protein 26)
- LNX1 (ligand of numb-protein X 1)
- PHLDA1 (pleckstrin homology like domain family A member 1)
- AOPEP (aminopeptidase O (putative))
- UTRN (utrophin)
- SP3 (Sp3 transcription factor)
- FAT1 (FAT atypical cadherin 1)
- KLF3 (KLF transcription factor 3)
- LDHA (lactate dehydrogenase A)
- TNNC1 (troponin C1, slow skeletal and cardiac type)
- TBL1XR1 (TBL1X/Y related 1)
- ITGB6 (integrin subunit beta 6)
- ITGA6 (integrin subunit alpha 6)
- SAMD4A (sterile alpha motif domain containing 4A)

Decreased expression (100):
- TPT1 (tumor protein, translationally-controlled 1)
- EPSTI1 (epithelial stromal interaction 1)
- B2M (beta-2-microglobulin)
- LYZ (lysozyme)
- LCN2 (lipocalin 2)
- PTMA (prothymosin alpha)
- HLA-B (major histocompatibility complex, class I, B)
- RNF213 (ring finger protein 213)
- RIGI (RNA sensor RIG-I)
- EGR1 (early growth response 1)
- IFI6 (interferon alpha inducible protein 6)
- FTL (ferritin light chain)
- NPSR1 (neuropeptide S receptor 1)
- XAF1 (XIAP associated factor 1)
- RPL35A (ribosomal protein L35a)
- GAPDH (glyceraldehyde-3-phosphate dehydrogenase)
- STS (steroid sulfatase)
- TMSB10 (thymosin beta 10)
- IFIT3 (interferon induced protein with tetratricopeptide repeats 3)
- SP100 (SP100 nuclear body protein)
- RPS6 (ribosomal protein S6)
- RPL34 (ribosomal protein L34)
- AHI1 (Abelson helper integration site 1)
- MX2 (MX dynamin like GTPase 2)
- RPL37A (ribosomal protein L37a)
- MAP7 (microtubule associated protein 7)
- PLA2G2A (phospholipase A2 group IIA)
- RPL23 (ribosomal protein L23)
- MX1 (MX dynamin like GTPase 1)
- SLC38A1 (solute carrier family 38 member 1)
- RAB7A (RAB7A, member RAS oncogene family)
- PERP (p53 apoptosis effector related to PMP22)
- N4BP2L2 (NEDD4 binding protein 2 like 2)
- IFIT2 (interferon induced protein with tetratricopeptide repeats 2)
- NDRG1 (N-myc downstream regulated 1)
- RPL31 (ribosomal protein L31)
- EIF1 (eukaryotic translation initiation factor 1)
- MUC20 (mucin 20, cell surface associated)
- RPL26 (ribosomal protein L26)
- NT5C3A (5'-nucleotidase, cytosolic IIIA)
- IGFBP3 (insulin like growth factor binding protein 3)
- STAT1 (signal transducer and activator of transcription 1)
- RPS8 (ribosomal protein S8)
- RPL11 (ribosomal protein L11)
- RSAD2 (radical S-adenosyl methionine domain containing 2)
- STAT3 (signal transducer and activator of transcription 3)
- IFIH1 (interferon induced with helicase C domain 1)
- RPS19 (ribosomal protein S19)
- IFI27 (interferon alpha inducible protein 27)
- GCLC (glutamate-cysteine ligase catalytic subunit)
- SAMD12 (sterile alpha motif domain containing 12)
- RPLP1 (ribosomal protein lateral stalk subunit P1)
- RPL7L1 (ribosomal protein L7 like 1)
- HLA-E (major histocompatibility complex, class I, E)
- RRBP1 (ribosome binding protein 1)
- NCOA7 (nuclear receptor coactivator 7)
- RPL12 (ribosomal protein L12)
- TM4SF1 (transmembrane 4 L six family member 1)
- RPL9 (ribosomal protein L9)
- HLA-A (major histocompatibility complex, class I, A)
- GCC2 (GRIP and coiled-coil domain containing 2)
- RPS3 (ribosomal protein S3)
- RPL19 (ribosomal protein L19)
- TRIO (trio Rho guanine nucleotide exchange factor)
- TNFSF10 (TNF superfamily member 10)
- TMC5 (transmembrane channel like 5)
- SQSTM1 (sequestosome 1)
- ZBTB20 (zinc finger and BTB domain containing 20)
- MPHOSPH8 (M-phase phosphoprotein 8)
- WSB1 (WD repeat and SOCS box containing 1)
- PMP22 (peripheral myelin protein 22)
- BAIAP2L1 (BAR/IMD domain containing adaptor protein 2 like 1)
- S100A6 (S100 calcium binding protein A6)
- PARP14 (poly(ADP-ribose) polymerase family member 14)
- RABGAP1L (RAB GTPase activating protein 1 like)
- ISG15 (ISG15 ubiquitin like modifier)
- DDX60L (DExD/H-box 60 like)
- INTS6 (integrator complex subunit 6)
- RPS24 (ribosomal protein S24)
- IFITM3 (interferon induced transmembrane protein 3)
- PLSCR1 (phospholipid scramblase 1)
- RPS12 (ribosomal protein S12)
- HSP90AA1 (heat shock protein 90 alpha family class A member 1)
- OAS2 (2'-5'-oligoadenylate synthetase 2)
- RPLP2 (ribosomal protein lateral stalk subunit P2)
- HM13 (histocompatibility minor 13)
- RPL38 (ribosomal protein L38)
- PITPNC1 (phosphatidylinositol transfer protein cytoplasmic 1)
- RPS17 (ribosomal protein S17)
- UBE2B (ubiquitin conjugating enzyme E2 B)
- RPS25 (ribosomal protein S25)
- AREG (amphiregulin)
- RPS13 (ribosomal protein S13)
- ARHGEF38 (Rho guanine nucleotide exchange factor 38)
- TM4SF19 (transmembrane 4 L six family member 19)
- RPS29 (ribosomal protein S29)
- GNPDA1 (glucosamine-6-phosphate deaminase 1)
- HMGB1 (high mobility group box 1)
- ERO1A (endoplasmic reticulum oxidoreductase 1 alpha)
- MAP3K5 (mitogen-activated protein kinase kinase kinase 5)
